CPC006 LOVO 6H-niguldipine hydrochloride-10.0
Homo sapiens, Enrichr library LINCS L1000 Chem Pert

Set type: genes differentially expressed after treatment with a drug or compound
Resource: https://clue.io/

Up-regulated or higher (105):
- NRP2 (neuropilin 2)
- CDHR1 (cadherin related family member 1)
- GRID2 (glutamate ionotropic receptor delta type subunit 2)
- LOXL1 (lysyl oxidase like 1)
- NMT1 (N-myristoyltransferase 1)
- VWA7 (von Willebrand factor A domain containing 7)
- CTSL (cathepsin L)
- CCL25 (C-C motif chemokine ligand 25)
- CYP2W1 (cytochrome P450 family 2 subfamily W member 1)
- CPS1-IT1 (CPS1 intronic transcript 1)
- ADH5 (alcohol dehydrogenase 5 (class III), chi polypeptide)
- C2CD5 (C2 calcium dependent domain containing 5)
- UNC93B1 (unc-93B1 regulator of TLR signaling)
- AP3S2 (adaptor related protein complex 3 subunit sigma 2)
- EAF2 (ELL associated factor 2)
- ERLIN1 (ER lipid raft associated 1)
- NOS3 (nitric oxide synthase 3)
- GPX1 (glutathione peroxidase 1)
- PHKB (phosphorylase kinase regulatory subunit beta)
- DNAH9 (dynein axonemal heavy chain 9)
- ACTL7A (actin like 7A)
- ASRGL1 (asparaginase and isoaspartyl peptidase 1)
- NPRL2 (NPR2 like, GATOR1 complex subunit)
- DDR2 (discoidin domain receptor tyrosine kinase 2)
- JUN (Jun proto-oncogene, AP-1 transcription factor subunit)
- H2AC14 (H2A clustered histone 14)
- YJU2 (YJU2 splicing factor homolog)
- MAP4K5 (mitogen-activated protein kinase kinase kinase kinase 5)
- CBLL1 (Cbl proto-oncogene like 1)
- CNOT6 (CCR4-NOT transcription complex subunit 6)
- EPOR (erythropoietin receptor)
- CASP10 (caspase 10)
- CREB1 (cAMP responsive element binding protein 1)
- HAX1 (HCLS1 associated protein X-1)
- MNAT1 (MNAT1 component of CDK activating kinase)
- KIF1B (kinesin family member 1B)
- PPARG (peroxisome proliferator activated receptor gamma)
- GTSE1 (G2 and S-phase expressed 1)
- AKR1C2 (aldo-keto reductase family 1 member C2)
- DNMT3L (DNA methyltransferase 3 like)
- CDX1 (caudal type homeobox 1)
- TERF2IP (TERF2 interacting protein)
- UBQLN2 (ubiquilin 2)
- DSG2 (desmoglein 2)
- TRIM13 (tripartite motif containing 13)
- PPIA (peptidylprolyl isomerase A)
- CLPX (caseinolytic mitochondrial matrix peptidase chaperone subunit X)
- NOTCH1 (notch receptor 1)
- ADRA2A (adrenoceptor alpha 2A)
- CLDN7 (claudin 7)
- TCERG1 (transcription elongation regulator 1)
- ARHGAP25 (Rho GTPase activating protein 25)
- RBM15B (RNA binding motif protein 15B)
- CPA4 (carboxypeptidase A4)
- PTPRO (protein tyrosine phosphatase receptor type O)
- CACNG5 (calcium voltage-gated channel auxiliary subunit gamma 5)
- EMC7 (ER membrane protein complex subunit 7)
- ABCD3 (ATP binding cassette subfamily D member 3)
- PRKAG2 (protein kinase AMP-activated non-catalytic subunit gamma 2)
- FERRY3 (FERRY endosomal RAB5 effector complex subunit 3)
- BCR (BCR activator of RhoGEF and GTPase)
- OGFRL1 (opioid growth factor receptor like 1)
- GZMA (granzyme A)
- RRP8 (ribosomal RNA processing 8)
- CACNG4 (calcium voltage-gated channel auxiliary subunit gamma 4)
- JPT2 (Jupiter microtubule associated homolog 2)
- ADGRE5 (adhesion G protein-coupled receptor E5)
- ZNF821 (zinc finger protein 821)
- FBXW10B (F-box and WD repeat domain containing 10B)
- PLS1 (plastin 1)
- HBB (hemoglobin subunit beta)
- FAM13B (family with sequence similarity 13 member B)
- MVB12B (multivesicular body subunit 12B)
- FSCN1 (fascin actin-bundling protein 1)
- APIP (APAF1 interacting protein)
- LSM14A (LSM14A mRNA processing body assembly factor)
- CUL5 (cullin 5)
- IFNA2 (interferon alpha 2)
- KLRC3 (killer cell lectin like receptor C3)
- SMYD3 (SET and MYND domain containing 3)
- ITPR2 (inositol 1,4,5-trisphosphate receptor type 2)
- CACYBP (calcyclin binding protein)
- COL4A3 (collagen type IV alpha 3 chain)
- MAIP1 (matrix AAA peptidase interacting protein 1)
- FBXL12 (F-box and leucine rich repeat protein 12)
- SHB (SH2 domain containing adaptor protein B)
- CRISP1 (cysteine rich secretory protein 1)
- BCL7B (BAF chromatin remodeling complex subunit BCL7B)
- DARS1 (aspartyl-tRNA synthetase 1)
- PPFIBP2 (PPFIB scaffold protein 2)
- KDM4B (lysine demethylase 4B)
- INF2 (inverted formin 2)
- ACSF2 (acyl-CoA synthetase family member 2)
- ENTREP3 (endosomal transmembrane epsin interactor 3)
- TP53BP1 (tumor protein p53 binding protein 1)
- ABR (ABR activator of RhoGEF and GTPase)
- NQO2 (N-ribosyldihydronicotinamide:quinone dehydrogenase 2)
- NAXD (NAD(P)HX dehydratase)
- SNCA (synuclein alpha)
- BAP1 (BRCA1 associated deubiquitinase 1)
- C5 (complement C5)
- PKP3 (plakophilin 3)
- MARS1 (methionyl-tRNA synthetase 1)
- RRP1B (ribosomal RNA processing 1B)
- HSD17B11 (hydroxysteroid 17-beta dehydrogenase 11)

Down-regulated or lower (67):
CD63, CYP51A1, CCNC, GNL3L, ATG3, DUSP7, FSD1, GRIN1, CPN2, AHNAK, CPNE3, CTSE, ZNF84, ZZEF1, SNHG20, KCNJ5, ANKRA2, ZNHIT1, RBM6, CD86, IPO7, AKAP9, ATG12, ZNF93, DAXX,
STK39, KIFBP, CDS1, CMPK1, CHL1, IL16, NOP14-AS1, KCND3, EED, CHGA, ZYX, EVA1B, ZRSR2, HOXA11, MACF1, ITCH, HTR3A, ZP2, LHCGR, DKC1, APC2, IRF1, CDC40, POLR1HASP, BABAM2,
ZNRF4, ETF1, ZSCAN12, LINC01565, WNT6, GNPAT, CLTB, ZNF10, SLC35F2, AKR1C3, ZSCAN16, ZPBP, BBS4, ADRA1A, ZNF839, IREB2, CD7
